Organism: Homo sapiens
Source: Enrichr library Table Mining of CRISPR Studies
Set type: hits from tables of published CRISPR screens

Genes (19):
CYP24A1 ESRRG FBXO2 FOXJ1 HOXD1 IQGAP2 KCNJ5 KLHDC7A LY75 MCCD1 MUC4 PKP1 PLEKHS1 PLLP SEMA4D SFRP5 TBXAS1 TM4SF4 TOM1L1

Gene list: Information candidate genes, PMC5577312 (Table1)
Study: PMC5577312
